Gene set: BRD-K81814927_-666_MCF7_6.0_h_10.0_um
Species: Homo sapiens
Database: Harmonizome dataset LINCS L1000 CMAP Signatures of Differentially Expressed Genes for Small Molecules
Set type: small molecule perturbation
Association: gene-small molecule associations by differential expression of gene following small molecule perturbation
Measurement: gene expression by L1000 assay

Increased expression (104):
- 1060P11.3
- ADGRF5 (adhesion G protein-coupled receptor F5)
- AIDA (axin interactor, dorsalization associated)
- ALDH3A2 (aldehyde dehydrogenase 3 family member A2)
- ANOS1 (anosmin 1)
- ARL4C (ARF like GTPase 4C)
- ATP6V1D (ATPase H+ transporting V1 subunit D)
- BSG (basigin (Ok blood group))
- CALD1 (caldesmon 1)
- CAV2 (caveolin 2)
- CCL20 (C-C motif chemokine ligand 20)
- CD36 (CD36 molecule (CD36 blood group))
- CD59 (CD59 molecule (CD59 blood group))
- CDH6 (cadherin 6)
- CFB (complement factor B)
- CHGB (chromogranin B)
- CLC (Charcot-Leyden crystal galectin)
- CLIC5 (CLIC family member 5)
- COL11A1 (collagen type XI alpha 1 chain)
- COL1A2 (collagen type I alpha 2 chain)
- COL3A1 (collagen type III alpha 1 chain)
- CP (ceruloplasmin)
- CPM (carboxypeptidase M)
- CTSZ (cathepsin Z)
- CYB5A (cytochrome b5 type A)
- CYP3A5 (cytochrome P450 family 3 subfamily A member 5)
- DHCR24 (24-dehydrocholesterol reductase)
- DOK5 (docking protein 5)
- DPP4 (dipeptidyl peptidase 4)
- DPYD (dihydropyrimidine dehydrogenase)
- DPYSL3 (dihydropyrimidinase like 3)
- EMP1 (epithelial membrane protein 1)
- EPAS1 (endothelial PAS domain protein 1)
- FBN2 (fibrillin 2)
- FCGRT (Fc gamma receptor and transporter)
- FGFR2 (fibroblast growth factor receptor 2)
- FLOT1 (flotillin 1)
- FLT1 (fms related receptor tyrosine kinase 1)
- FST (follistatin)
- FSTL1 (follistatin like 1)
- GAS6 (growth arrest specific 6)
- GPC4 (glypican 4)
- GPM6A (glycoprotein M6A)
- GSTA1 (glutathione S-transferase alpha 1)
- GULP1 (GULP PTB domain containing engulfment adaptor 1)
- HGF (hepatocyte growth factor)
- HLA-DQA1 (major histocompatibility complex, class II, DQ alpha 1)
- HOXB2 (homeobox B2)
- IDO1 (indoleamine 2,3-dioxygenase 1)
- IFIT1 (interferon induced protein with tetratricopeptide repeats 1)
- IFITM3 (interferon induced transmembrane protein 3)
- IGFBP2 (insulin like growth factor binding protein 2)
- IL7R (interleukin 7 receptor)
- INA (internexin neuronal intermediate filament protein alpha)
- INSM1 (INSM transcriptional repressor 1)
- ISG15 (ISG15 ubiquitin like modifier)
- ITGA4 (integrin subunit alpha 4)
- KCNJ2 (potassium inwardly rectifying channel subfamily J member 2)
- KCNK3 (potassium two pore domain channel subfamily K member 3)
- KDR (kinase insert domain receptor)
- LAMP3 (lysosome associated membrane protein 3)
- MAOA (monoamine oxidase A)
- MAP1B (microtubule associated protein 1B)
- MDFIC (MyoD family inhibitor domain containing)
- MLF1 (myeloid leukemia factor 1)
- MMP10 (matrix metallopeptidase 10)
- MMUT (methylmalonyl-CoA mutase)
- MSN (moesin)
- NDFIP1 (Nedd4 family interacting protein 1)
- NEFH (neurofilament heavy chain)
- NMU (neuromedin U)
- NPTX2 (neuronal pentraxin 2)
- NQO2 (N-ribosyldihydronicotinamide:quinone dehydrogenase 2)
- NTS (neurotensin)
- P3H2 (prolyl 3-hydroxylase 2)
- PCK1 (phosphoenolpyruvate carboxykinase 1)
- PCSK6 (proprotein convertase subtilisin/kexin type 6)
- PDGFRA (platelet derived growth factor receptor alpha)
- PEG10 (paternally expressed 10)
- POLR2E (RNA polymerase II, I and III subunit E)
- PSPH (phosphoserine phosphatase)
- RAPGEF5 (Rap guanine nucleotide exchange factor 5)
- RARRES2 (retinoic acid receptor responder 2)
- RGCC (regulator of cell cycle)
- SEMA3A (semaphorin 3A)
- SEPTIN10 (septin 10)
- SERPINE2 (serpin family E member 2)
- SLC6A8 (solute carrier family 6 member 8)
- SMARCA1 (SNF2 related chromatin remodeling ATPase 1)
- SOX11 (SRY-box transcription factor 11)
- SST (somatostatin)
- ST6GALNAC5 (ST6 N-acetylgalactosaminide alpha-2,6-sialyltransferase 5)
- STEAP1 (STEAP family member 1)
- STS (steroid sulfatase)
- TIMP3 (TIMP metallopeptidase inhibitor 3)
- TMEM158 (transmembrane protein 158)
- TMEM45A (transmembrane protein 45A)
- TMSB15A (thymosin beta 15A)
- TPM2 (tropomyosin 2)
- TRDV3 (T cell receptor delta variable 3)
- TSPAN12 (tetraspanin 12)
- UGP2 (UDP-glucose pyrophosphorylase 2)
- VIM (vimentin)
- VTCN1 (V-set domain containing T cell activation inhibitor 1)

Decreased expression (220):
ABCF3, ABL1, ACBD3, ADNP, ADO, AFF1, AGR2, AKR1C1, AKR1C3, ALDH3B2, ARID4B, ARL4A, ASF1A, AURKA, AXIN1, BAG3, BAG5, BAMBI, BAZ1A, BLCAP, BLM, BRPF1, CBR3, CCNA2, CCNF,
CD58, CDC25A, CDC42EP4, CDCA4, CDK7, CDKN1B, CEBPA, CEBPB, CENPA, CEP350, CEP76, CGRRF1, CHD1, CHERP, CHPT1, CHSY1, CLK4, CLP1, CNOT4, COA1, CRK, CRTC3, CSTF1, CYP1B1, DBF4,
DCLRE1C, DDIT4, DDX28, DHRS2, DKFZP586I1420, DKK1, DNAJB1, DNMT3B, DPF2, EIF4B, EIF5, ELF1, EXOSC4, FADD, FEM1B, FNBP4, FOXO3, FRAT2, FZD7, GABPB1, GATA2, GATA3, GATM, GEMIN4, GPRC5A,
GTF2E1, HNRNPA1, HOMER1, HOXA5, HOXC6, HSPA14, HSPA1A, HSPA6, HSPH1, IER2, IER5, IMP3, ING1, INTS6, ISG20L2, JADE2, JARID2, JCHAIN, JMJD6, KDM2A, KHDC4, KIAA0485, KIN, KIZ, KMT5B,
KPNA2, KRT7, KYNU, LIPT1, LPIN1, LRIF1, MARCKS, MAT2A, MCM10, MED13, MED17, METTL18, MGP, MSANTD2, MSX2, MTF2, NET1, NFKBIA, NGDN, NOTCH2, NOTCH2NLA, NR2F2, NRIP1, NUP62, NUP98,
NXT1, OSR2, PARP2, PATZ1, PCF11, PDGFA, PDS5B, PER2, PEX11A, PFKP, PIK3R1, PLK1, PMEPA1, POLG2, PPFIBP2, PPM1D, PPP1R3D, PSMD12, PTGER4, PTGES, PURA, RAD9A, RBM15, RCHY1, RHOB,
RHOBTB3, RIOX1, RNF111, RNF113A, RNMT, RPP38, RPS11, RRP1B, RRS1, S100P, SACS, SAP30, SCAF8, SESN1, SETD1B, SETD5, SLC19A2, SLC25A44, SLC30A1, SNHG32, SOX4, SOX9, SPOCK1, SRSF7, TACSTD2,
TAF1D, TASOR2, TBK1, TBP, TBPL1, TBX2, TBX3, TFAP2C, TFF1, TGFBR3, TGIF1, TGS1, THAP11, TIMM9, TIPARP, TLK2, TMEM243, TNFRSF10B, TNPO1, TOB1, TSC22D2, TSKU, TSPYL5, UPF2, USP1,
UTP14A, WAC, WEE1, XBP1, YTHDF1, ZBED5, ZBTB11, ZBTB35, ZBTB38, ZC3H4, ZCCHC8, ZFP36L2, ZNF107, ZNF200, ZNF217, ZNF22, ZNF232, ZNF267, ZNF443, ZNF7
